Organism: Homo sapiens
Source: Harmonizome dataset LINCS L1000 CMAP Chemical Perturbation Consensus Signatures
Set type: small molecule perturbation
Association: gene-small molecule associations by differential expression of gene following small molecule perturbation
Measurement: gene expression by L1000 assay

Increased expression (239):
MEST, PARL, ASH2L, MUC6, SLFN12, TINF2, SARS2, PIGB, AIP, SPRR2B, HNMT, TGM1, F2, TBCB, ATPAF2, CDK5R1, VTN, PVR, TNNT1, MYOM1, JMJD7, RBM23, B4GAT1, IL1RN, FAM149B1,
MAGEL2, PCDHB6, PAK2, KAT5, VPS52, OBI1, CIRBP, EIF2B5, APOA1, QTMAN, DCPS, EPHB3, AARSD1, CYP2C18, FRS3, PRAF2, CDK14, ZNF185, FAM32A, MSL1, COG4, MDFI, USF2, MECR, CSK,
B4GALT7, ADH1A, BABAM1, CFHR2, ZNF146, TIA1, C12orf43, KIF5C, MRPS27, PAX9, F11, SERPINB2, ETFB, CHERP, CBLC, FIBP, MYNN, ZBTB48, ZNF467, PPIE, VSNL1, ADA, SCARB1, VAMP4, UMPS,
TMPRSS4, RASL12, POFUT1, VAPB, IL36A, MTSS1, ABCA6, ZDHHC13, TMUB2, OPA3, ARHGAP45, NIPSNAP1, MYO19, DOK2, EPS8L2, KATNBL1, GMFB, WARS2, PAK4, DNAJC24, MAL, PID1, RMND5B, CRCT1, STMN1,
NUDT15, CARTPT, GPX1, ZNF33B, CERS6, HACL2, TOP6BL, PJA1, RSRC1, TYW1, FBXL5, C14orf93, SPRR3, RBM3, MED20, THAP3, VCPKMT, SMARCE1, FBXL2, CYP4F11, NNAT, MID1IP1, NDUFB5, C1orf216, TCEAL2,
CCDC134, ALX1, RGN, DSG3, APH1B, SPRR1A, RAB6B, POLR2H, AIM2, TBCCD1, BASP1, GFUS, SERPINA10, ITIH1, TRMT13, NSD1, FUT2, ERCC1, EIF4A2, FARS2, KLF12, SEPTIN7, ZFAND1, MACROH2A2, IER3,
RAB22A, ADH7, DUT, BCKDHA, SMCO4, TYMS, EFNA5, CPN1, B9D2, LIG1, KPTN, SERPINC1, PAFAH1B1, RECQL5, HPX, RPA2, DDAH2, HROB, CGREF1, KRT13, SAYSD1, SLC38A4, C4BPB, ABCG5, MPDZ,
PTGES2, PITX1, MANSC1, CTSF, SENP3, IFITM3, DNAJB12, SPAG7, MAN1A2, ABT1, SOX15, LSM6, ERLIN1, CCL19, SERPIND1, COQ3, RFC4, SCMH1, KYAT3, ELP4, MRPL11, EVI2A, GPATCH1, POGLUT2, RGS3,
SLC22A17, ARF5, LRRC61, NSG1, PPP2R1A, DGCR11, CPSF4, GSTA4, F5, SCNN1D, PRKAG1, RPS6KA4, MAPK6, ARFRP1, GYG1, MAN2B1, CD79B, IFNAR1, C8B, PMF1, CFHR4, DHX34, CES1, LILRA3, PCDHB13,
ZNF606, SLAMF7, EIF3F, DLK2, IL12RB2, THOC1, PRKD1, BAAT, DDX50, F9, TDO2, CYTH2, TCEA2, LCMT2

Decreased expression (234):
SMG7, IL2RG, MTM1, SULT1A2, PARM1, TESK2, MBD1, UQCRH, AGO2, REPS1, SLC22A6, GLB1L2, DNAI4, LETM1, SLC16A10, EOLA1, FGF1, THOC2, DHRS2, PRPF3, AFF1, GPATCH2L, PPP4R4, STAT1, TXLNG,
JAKMIP2, SULT1A1, LGALS3, GOLGA6A, ENTREP1, AREL1, UMOD, ABCG2, PGK1, TRAF3IP3, SLC27A6, EZR, RGSL1, SYNCRIP, RHD, STAU1, MYCT1, SEMA3G, EOLA2, CBLL1, GSPT1, OGT, EPRS1, CCDC82, RPL23AP32,
MCM3AP, BTBD18, SEC31A, GNRH1, KCNAB3, MT4, PRLR, RBBP6, HHLA2, GAB1, ZNF510, MAPK1, RYR3, DGCR5, SNTB2, ZER1, COBL, SLC47A1, TCTN3, ALPG, USP9X, TST, POLR2B, ACAD8, TXN,
COLGALT2, PIP5K1B, ZZEF1, MFHAS1, DEPDC1B, TRIP12, SENP7, ZCCHC2, PDHA1, MERTK, SNX29, TUBAL3, FABP7, SLC30A1, LPIN1, SH3BP5, RSAD2, SLC12A1, SCN4A, LDOC1, DNAH9, SPAG9, USP53, CHST5, PRDX1,
CDCP1, INSRR, ICAM4, ATP8B1, PPP3R1, VLDLR, DIS3, ANKHD1, SLCO1C1, AIFM1, IFNA17, CA8, SLC35A2, CUL3, BRD7P3, SOD1, ZDHHC14, USP34, GARRE1, ZNF471, CD47, XIAP, TTLL7, DNAJC10, TSHR,
SH2B1, ATG2B, PPP4R2, ATG16L1, SCIN, KPNA5, SLC25A37, CES3, EIF5B, TCF7, ACSL6, SLC5A6, CDH1, OGA, ANKRD40CL, ABCD2, ATP1B2, INPP4A, SLC16A2, SCAF4, SPTA1, MBTD1, ACSBG1, TSPAN3, UXS1,
STC1, NIBAN1, PADI2, RBBP5, PSMD12, ICAM5, EGF, GNA13, CTPS2, VCL, POLR2J4, FLCN, ATAD5, MGAT4C, SMURF2, EPCIP, MECP2, ATP8B4, ZG16, HSD3B1, OTUD4, ANK3, MVB12B, PDK4, RGS17,
CDC14A, NKX2-1, JCAD, SLC2A1, TAL1, NUP210, SMOX, REPS2, GLOD4, HMOX1, FAM120C, IQGAP2, OR2J3, DDX3X, CSNK1D, EFNB2, NIPAL3, KITLG, SMC1A, IFI44L, FA2H, KLRB1, GYPA, ACP6, TCIM,
NCBP1, CCDC30, IGBP1, EBNA1BP2, RBBP7, SLC12A3, SLC13A3, C1orf21, SNX19, ADCY10, HPGD, MAFG, LMO2, ANKRD11, GALR3, USP2, PDIA6, LCT, PIGG, RPS6KA2, SLC2A5, HBS1L, FZD4, IGFBP5, SPACA9,
TRIM52, ACSL3, ZC3H7B, TRIM10, PTGDR2, IFIH1, CDKN2A, LRP5L, PHLPP2

Gene list: BRD-K07979116
